Perturbed factor: MITF (DataSet_01_24)
Species: Homo sapiens
Database: KnockTF
Method: differential expression after knockdown or knockout of a transcription factor or cofactor; direction is not given

Most changed genes, in the source's order (500):
PNLIPRP3, TXNDC16, TRPM1, ABCB5, SRGN, TRIM63, PRDM7, DENND2D, CDKN1C, SLAMF7, ENC1, RAB33A, UCN2, PTPRZ1, OLIG1, CYP1B1, SCML4, EGR3, AHNAK, GAPDHS, CMPK2, RNF135, SLC7A6, CORO2A, CIRSR,
LCTL, MAP2, YIPF1, ANGPTL2, SLC39A11, HEY1, LIF, NR4A2, ADAM19, COL15A1, SOX2, CCDC81, PEX3, FBXL2, LYZ, FBXW11, CAV1, SLC27A3, KCNN4, HCG4, PMEPA1, KLF4, P2RX7, EPHA3, CEMIP2,
C8orf33, H2BC4, TM2D2, NOLC1, PPARGC1A, CDH19, NFE2L3, TDRD3, ARRDC3, CLDN20, CERK, MAF, BHLHE41, AKR1C3, CD200, ID1, SGK1, FABP7, GALC, SERPINB2, ZNF689, PM20D2, DLX2, SDCBP, PLK2,
ZNF114, GPR155, TSPAN10, NKIRAS1, HMOX1, HACD2, ADAMTS9, MATCAP2, YPEL2, GRB10, RAB27A, CACNA2D1, TBC1D7, MBLAC2, SIDT2, PLEKHA7, TNFRSF19, SAMD5, TCN1, TBC1D14, GDPD5, MITF, CLMN, SLCO4A1, MCTP1,
FHDC1, SEMA3C, ITPR1, AKAP19, OTULINL, FLRT3, KBTBD4, SH3RF3, CDK2, ACP5, C1orf54, SPIN4, ENO2, OSBPL9, PTX3, MEGF9, TRAF3, DDIT4, DYNLT2B, TNS1, SIRPA, PEX7, ACP2, ETFB, AADAT,
STARD10, GBA3, TMEM140, LGI3, ITGB1BP1, ABAT, NAGPA, SLC4A4, SLC17A5, TTYH2, GEM, ZNF804A, AFAP1L2, STAMBPL1, TGFBI, MPZ, HPS4, ESRP1, SCG2, ZNF703, SELENBP1, PLEKHM1, ANKRD27, SPINK1, LY96,
ERBB3, CDK6, PCDH7, PGCKA1, MLPH, ZNF512, SLC18A1, RASEF, PER3, MAN2A1, C1orf115, PLXNC1, GRIK2, IL24, CKAP2, SYNC, NBL1, BEST1, IL7R, LRATD2, ARHGAP29, FOXD3, SERPINH1, CDC42EP5, ENTPD7,
SCIN, PBRM1, TNFRSF14, AK5, STX3, FOLH1B, IRX1, TNFRSF21, GPAT4, TFPI2, TENT5A, PLEKHA1, GASK1B, ATL1, UAP1L1, TULP4, PREX1, SLC38A7, BIRC7, MOCOS, JAG1, ART3, MAGEA1, ARHGAP22, ANKRD45,
MMP16, HEBP1, ASRGL1, H1-9P, SLC6A15, ADD3, PLEKHF2, SPRY4, DOCK4, GAS7, ZCCHC9, DNALI1, CXXC5, LAMC1, DIPK1C, SOAT1, CNOT6, GPR143, HPDL, TTC39A, SHROOM4, LINC02249, SNX10, KLHL15, EGLN3,
MAML3, STK17B, PLPP6, RGS1, FRMD4B, HRK, FGFRL1, UCP2, CLEC2B, TUBB2B, GAN, SHC4, SH3PXD2B, DCLK1, FNIP2, GLDC, KLF9, TFE3, DDX52, GNG2, MRPL15, SYTL5, SLC26A2, GPM6B, CISD1,
MRPS33, SPHK1, TMEM268, NRIP3, DEPDC7, NFATC2, SLC39A10, ICAM1, FCER1G, CDK5R1, PELI1, EGR1, AHR, SLAIN1, DNAJC9, PIP4K2A, WIPF1, SMYD3, SERPIND1, PMVK, RHOB, LCLAT1, LOC100133315, CSPG4, EXTL1,
HAS2, GIT2, SLC45A2, THUMPD1, LOXL3, FYCO1, APOD, IDI2-AS1, SERTAD4, OPN3, ASB2, SLC11A2, CHMP5, BCAP29, NANOS1, KCNAB2, NEDD9, LRP12, PHACTR2, BHLHE40, TGFBR2, FNBP1L, KBTBD6, ITGA1, MICAL1,
CADM1, COQ2, PAQR8, CDCA5, LCOR, LRP6, IFT74, TMEM67, TERF1, FSTL5, MERTK, TRIB1, VEPH1, SLC19A2, MRFAP1, NACC2, SEL1L3, ARHGAP4, HSBP1L1, RRAGD, CHSY1, SYNPO2L, CLCN5, STX7, SERGEF,
NGFR, ADAM12, PCYT1B, SEC24D, GALNT3, KCNAB1, VAC14, XPO5, CSGALNACT1, PFKFB4, CSRNP1, NAV2, ABHD10, ARSJ, OSCP1, MID1, TUBGCP3, CPNE3, KIF3C, LRIG1, H2BC21, MLLT11, SEMA5A, RHBDF1, PKLR,
CAPG, GFPT2, LPAR6, GYPC, SNX12, TRIM9, MAML2, TIGD7, SLC7A5, WWTR1, STXBP1, ATXN1L, FIGNL1, SLC7A1, TNFRSF11A, CARD10, CNTN3, BBS12, PSEN2, GPAT3, DNAJA2, HES6, RAB32, RPGRIP1L, TIGD6,
CRBN, MBP, MMUT, MMP15, GPR137B, IMMP2L, SLC6A8, CLCN7, ZFYVE16, ZNF365, LCP2, PKD1L1-AS1, HLA-DRA, SPATA6, RANBP10, MAP2K4, SHROOM2, NBPF3, STIM2, SOBP, LPCAT2, PEX5L, TMEM138, AURKB, ATAD2,
SYNM, BCL2A1, MAP3K5, RTN4R, FGD4, BCL9, NRN1, LPAR3, PROM1, AIM2, TBC1D13, PHACTR1, PRKCB, FAM78B, GXYLT2, BMP8B, INF2, TLR3, BCL6, ALDH1A3, FAM3C, APPL2, VEGFB, FAM43A, MN1,
MAP1B, HSPBAP1, PLCB1, ITPR2, RAD54L, BTBD16, FSIP1, SLC25A25, UPP1, TSC22D3, RAD9A, DLX1, TXNIP, SLC35F1, ITPK1, HYAL1, PLAAT3, LAYN, ERO1B, ZNF572, TMEM170B, ETV1, MGLL, UBE2Q2, RTL9,
SPA17, RGS12, LOC374443, SIKE1, CAPNS2, ARHGAP39, SNRPB2, PLOD2, PODXL, ANXA10, C5orf15, ZFYVE26, VPS18, TRUB2, ZBTB33, ZNF749, RIN2, PLCL2, TDRD7, PLEKHA4, AS3MT, LZTFL1, SPRED1, KHDRBS3, PXK,
UBL7, HIKESHI, SFTPC, MICALL1, MAP2K6, LONRF1, TNRC6A, MMP1, FGF13, TIAM1, CEACAM1, AFF4, LRRN4CL, EIF4EBP2, KATNAL1, SLC29A1, B3GALT2, CASTOR1, TESK2, SHROOM3, RUNX3, PKIB, RNF125, TRERF1, TIPARP
